Gene set: BA-40-KU28_10uM
Species: Homo sapiens
Database: Harmonizome dataset NIBR DRUG-seq U2OS MoA Box Gene Expression Profiles
Description: Dose=10uM (Novartis)
Set type: drug perturbation
Association: gene-drug perturbation associations by differential expression of gene following drug perturbation
Measurement: gene expression by RNA-seq

Increased expression (16):
- MS4A15 (membrane spanning 4-domains A15)
- IL6 (interleukin 6)
- CTSL (cathepsin L)
- LTB (lymphotoxin beta)
- NNMT (nicotinamide N-methyltransferase)
- TPT1 (tumor protein, translationally-controlled 1)
- SFTPA2 (surfactant protein A2)
- NPC2 (NPC intracellular cholesterol transporter 2)
- EEF1D (eukaryotic translation elongation factor 1 delta)
- RPL11 (ribosomal protein L11)
- ITM2C (integral membrane protein 2C)
- RPL3 (ribosomal protein L3)
- RPL5 (ribosomal protein L5)
- RPS4X (ribosomal protein S4 X-linked)
- RPL15 (ribosomal protein L15)
- RPL7A (ribosomal protein L7a)

Decreased expression (38):
EIF5AL1, JPT1, AP2S1, NME1, LOC112694756, FKBP4, TAGLN2, EIF6, BOP1, DNLZ, SNRPB, NDUFA9, ATOX1, NF2, EEF1A2, NDUFC2, PSMC3, UBE2C, ROMO1, ADRM1, SEC61A1, SRMS, CGB8, DTYMK, TAGLN,
UQCR10, NOC4L, NDUFB10, RPL37A, PEX14, DENR, PSMD3, LMNA, PRPF8, TSPO, TPI1, COX8A, ENO1
